Organism: Mus musculus
Source: Enrichr library HDSigDB Mouse 2021
Set type: gene signatures collected for Huntington's disease research
Resource: https://www.hdinhd.org/

Genes (198):
Acod1, Adck2, Akr1a1, Anapc1, Aqp3, Atg2b, Atg3, Atp7a, Atp7b, Bcat1, Bcat2, Bckdk, Bub1, Bub1b, Ccnh, Cdc25a, Cdyl, Cdyl2, Chac1, Chac2, Chat, Chchd10, Chchd2, Cilk1, Cltc,
Coq4, Coq9, Cox19, Cox6a1, Cox6a2, Cpt2, Crat, Crls1, Cry2, Ctdnep1, Dcaf7, Ddi1, Ddi2, Ddx46, Eno1b, Eno2, Esd, Fa2h, Faf1, Faf2, Fbp1, Fbp2, Fdft1, Gale, Galk2,
Galt, Gck, Gdpd1, Gdpd3, Gpatch11, Gsk3a, Gsk3b, Gys1, Gys2, Haao, Hacl1, Hagh, Haghl, Hectd2, Hikeshi, Hk1, Hmces, Hormad1, Hormad2, Hspa9, Idh3a, Lcmt1, Lpin3, Luc7l, Luc7l2,
Lyrm4, Maea, Mccc1, Med31, Minpp1, Mpc1, Mpc2, Mrs2, Mus81, Nae1, Npc1, Npc1l1, Pcsk9, Pdpk1, Pemt, Pex2, Pex5, Pex5l, Pfkfb1, Pfkfb2, Pfkfb3, Pfkfb4, Pgls, Pgm2, Pgm2l1,
Picalm, Pip4k2c, Pip5k1a, Ppid, Ppme1, Ppp2r2a, Ppp2r2b, Ppp2r2c, Ppp2r2d, Prelid3a, Prelid3b, Prkaca, Prkacb, Prkar1b, Prkar2a, Prkar2b, Psmd9, Ptpa, Ptrh1, Qprt, Rab5a, Rab5b, Rad51, Rad54l, Rbx1,
Rfx2, Rmnd5a, Rmnd5b, Rrm1, Rtn4ip1, Sdha, Sdhaf2, Sdhc, Sds, Sdsl, Sgk2, Slc16a10, Slc16a11, Slc16a12, Slc16a13, Slc16a2, Slc16a3, Slc16a5, Slc16a6, Slc16a7, Slc25a16, Slc25a21, Slc26a11, Slc2a3, Slc36a1,
Slc39a13, Slc39a7, Slc3a1, Slc47a1, Slc5a5, Slc66a1, Slc7a10, Slc7a11, Slc7a13, Slc7a5, Slc7a6, Slc7a7, Slc7a8, Slc7a9, Snap91, Sord, Sorl1, Sort1, Srxn1, Stx18, Tamm41, Tango2, Tcp11, Tcp11l1, Tcp11l2,
Tcp11x2, Tiprl, Tmbim1, Tmbim4, Trappc5, Trip13, Ttc39a, Ttc39c, Ube2d1, Ube2h, Ubxn7, Ugp2, Uqcrfs1, Usp14, Vamp7, Vdac1, Vdac2, Vdac3, Wdr45b, Wipi1, Xpc, Ythdf2, Zfand1

Set: Genes Up-Regulated In Influence Of Spt4 Deletion On Expression In Yeasts (Biological Repeat 1) GSE33497
Study: GSE33497
